Gene list: GSE155031_6_v_7_dextran_human
Species: Homo sapiens
Database: Harmonizome dataset RummaGEO Drug Perturbation Signatures
Description: control copper replicate cell line sh sy5y untreated (4h) neuroblastoma vs dc treated replicate cell line sh sy5y 24 hours neuroblastoma (RummaGEO, )
Study: GSE155031
Link: https://rummageo.com/term-search?q=GSE155031
Set type: drug perturbation
Association: gene-drug perturbation associations by differential expression of gene following drug perturbation
Measurement: gene expression by RNA-seq

Increased expression (38):
ADAMTS6, ANGPTL7, ATP2B4, BUB1B-PAK6, CBY3, CFHR5, CLEC4C, CNNM2, CORIN, FGF1, FTH1, GATA5, GDF11, HRK, KCNB1, KCNK17, KCNN3, KRTAP5-11, LDLRAD4, LRRC38, MITF, NDRG3, NEUROG2, NQO1, OPTN,
PDE4DIP, RAB27B, RAG1, RARB, SEL1L3, SH3BGRL, SLC30A8, TAS2R3, TGM3, TLR5, TXK, UBE4B, VSTM2A

Decreased expression (27):
- ZNF473 (zinc finger protein 473)
- HBEGF (heparin binding EGF like growth factor)
- TMOD1 (tropomodulin 1)
- RBM3 (RNA binding motif protein 3)
- BMX (BMX non-receptor tyrosine kinase)
- ADRA2A (adrenoceptor alpha 2A)
- CCND1 (cyclin D1)
- TIMM23B (translocase of inner mitochondrial membrane 23 homolog B)
- GAREM1 (GRB2 associated regulator of MAPK1 subtype 1)
- FOXI3 (forkhead box I3)
- TBX3 (T-box transcription factor 3)
- DNAJC5 (DnaJ heat shock protein family (Hsp40) member C5)
- MSX2 (msh homeobox 2)
- VIM (vimentin)
- PTPRE (protein tyrosine phosphatase receptor type E)
- LANCL2 (LanC like glutathione S-transferase 2)
- PRKCA (protein kinase C alpha)
- SERPINB8 (serpin family B member 8)
- LONRF2 (LON peptidase N-terminal domain and ring finger 2)
- RD3 (RD3 regulator of GUCY2D)
- SGMS2 (sphingomyelin synthase 2)
- SH2B3 (SH2B adaptor protein 3)
- ACP5 (acid phosphatase 5, tartrate resistant)
- MB21D2 (Mab-21 domain containing 2)
- NUMB (NUMB endocytic adaptor protein)
- SUSD5 (sushi domain containing 5)
- FOXG1 (forkhead box G1)
